Organism: Homo sapiens
Source: Harmonizome dataset LINCS L1000 CMAP Chemical Perturbation Consensus Signatures
Set type: small molecule perturbation
Association: gene-small molecule associations by differential expression of gene following small molecule perturbation
Measurement: gene expression by L1000 assay

Increased expression (212):
BTF3, AMBN, EVL, CDK2, GLRX, TMED10, TIAL1, RGS1, MAGEA10, REC8, ADCY7, CD33, ROR1, SKAP1, LPXN, SF3B1, C11orf16, RPS3A, PRB1, PPT2, ATP12A, ZNF239, PRB4, SCRN1, LINC01260,
CSNK2A1, ERBB3, BIRC3, SLC11A2, DOCK1, RELB, MAGEA4, NUP205, HOXB2, PATJ, DOCK9, KCNN3, RPN2, CLK2, TMEM43, UFC1, PIAS3, CELSR1, PRPF39, EFNA5, DENND1C, LPO, SORBS2, H2BC9, NCAPD2,
ANXA2P2, CCNO, PGGHG, CLIC4, KRT76, SNX27, CMAHP, CLNS1A, PLEKHS1, PSMB3, HNRNPC, NFE2L3, AHNAK, DUSP10, U2SURP, SPAG8, BMP1, CFAP44, L3MBTL1, DNASE2B, NPR2, NUP160, FNDC3B, TAS2R7, IGFBP3,
UCK2, PFDN2, PSMB5, CD44, LRP5L, GNPAT, PRSS12, TPD52L1, NLRP2, PCNX2, HDGF, ANGPTL7, ALCAM, PPME1, CTNNA1, RGS10, ALDH18A1, SCTR, GTF2A2, METAP2, RAB3D, SPG21, LRRC1, CST2, EPRS1,
AP3B1, SLAMF1, RRAS2, PSMD1, MIA, LGALS8, GHRH, CERS2, CAPG, FAU, ALDH2, EGLN3, NOD2, ZNF783, JPT2, FAT1, RPL4, H2BC5, SEMA4A, E2F5, CD2AP, GCLM, POSTN, HIVEP3, RPL5,
SLC66A1, ATXN1, CD37, HTR5A, OR52A1, LTA, REPS1, RASGRP1, AHCYL2, MAS1, ITGA10, POGK, NBR1, COPB2, GPR12, CSTB, PON3, ASAP3, CBX1, RPL10A, GOLGA2P5, LRPAP1, UBE2Q1, PRB3, HLA-DQB2,
SLC43A3, FADS1, EIF3E, ZNF215, NFE2L1, USP24, UBE2A, ARAP1, BCL11A, RFTN1, PAM, NPHP4, SNTB1, PDE4DIP, PRKAG2, EIF2S2, HTATIP2, PTBP3, ELOVL5, PRR14, CA9, RGS13, KTN1, STT3A, METTL3,
HLA-DPA1, PDCD6IP, UBE4A, RBCK1, DNAAF11, HOXB3, ACLY, SLC1A2, PSMD14, CACNB1, LINC01278, GREB1L, SINHCAF, MED12, DSTN, LZTS3, PLEKHB1, GRAMD2B, OR51E2, CISH, TESMIN, PTPN14, GIT2, IL2RG, TRPM6,
RPL22, KPNA3, HEG1, PLA1A, CNIH3, MYO10, TYK2, RAB30, NPEPPS, ATRN, IL3, ANKRD36

Decreased expression (220):
ATF5 MSRA MCF2 ALDOB LGMN USP2 ACACB ALDH4A1 OLFM4 PTH1R SREK1IP1 XPNPEP2 COX4I1 NXF3 SH3GL2 AOC1 SLC10A3 CEACAM8 AKIRIN1 RHOB VPREB3 OGDHL FABP1 CA4 PGLYRP1
MUC2 VPREB1 ALB MMP8 DEFA4 SLC5A12 PCK1 LYRM9 PRM2 CIAPIN1 FBP1 SLC5A2 SLC26A3 HTR2A NAT8B SPAG11B MAEA TRAPPC8 AKR7A2 ANKRD7 KLHDC4 AKAP3 DDX4 BPI PAPOLG
METTL2B ALOX12 PKIG CCDC181 SHISAL1 KHDRBS3 AGO4 LRRC19 C2orf42 RGL1 MT1G PCCA RNPS1 UNG CYP4F2 PTGER4 TRHDE NR1I2 GCA ZMYM1 SPINK4 HESX1 TNN CUX2 CYP4A11
ETNK2 ANPEP DACT1 ECHS1 FOLR3 ADGRG3 TRAPPC3 EPPIN AGGF1 FBLN5 G6PC1 TMEM127 GAREM1 CBFA2T3 KLF2 IL1RN TIAM2 CDHR2 GAB1 NDUFB2-AS1 VSIG10 SHCBP1L SLC2A8 ADGRA3 CASP5
ACTL7A MMP2 KARS1 CADPS2 CPT2 SF3A3 C1orf54 CXCR2 G0S2 AP3S2 ADCYAP1 ATP5MJ MMP10 VPS9D1 MYO16 HMCES GNG11 CHMP1A CXCL6 MFAP4 CSPG5 S100A12 UBQLN3 CANT1 PTGDS
KLF7 DEFB126 SLC66A2 GPR176 CYRIA MT1F RNF138 ICOSLG ETV1 PSME3IP1 CCT6B C6orf47 PIP5K1C TMPRSS11E GDAP2 RASSF8 PAH GCKR ATXN7L1 AGBL5 SLC22A6 SNX4 KIF5C ATP5F1A BMP5
CXCL3 BHMT2 RNF187 NEURL1 KDM4D RRAGC MROH7 CIRBP AURKAIP1 KIAA0319L AFM TMEM11 PRM1 TNFSF4 IGF1 AKAP7 BTBD7 MSH6 SYCP1 A2M ACP3 UGT2B17 DPT MMP9 TSSK2
ORC6 MME USP14 TNIP3 CCIN VDAC3 CHGA P2RY13 PPEF1 ARG1 GALNT1 DDIT3 RBMXL2 PCSK1N PIPOX ADGRE3 SCG5 UGT2B4 CRP RPLP1 GINS2 GID4 CNTN1 UPK3A DPY19L1P1
F11R CLTCL1 TMEM184C KIAA1614 BUD23 DACH1 DUOX2 ARPC5L OPRPN WFDC1 REG1B RDH14 CD320 R3HCC1L SNN CRTAP TCN1 CEP43 PRKCE VNN1

Gene set: BRD-K66270896
